Organism: Homo sapiens
Source: Harmonizome dataset NIBR DRUG-seq U2OS MoA Box Gene Expression Profiles
Set type: drug perturbation
Association: gene-drug perturbation associations by differential expression of gene following drug perturbation
Measurement: gene expression by RNA-seq

Increased expression (2):
- TMEM258 (transmembrane protein 258)
- LGALS1 (galectin 1)

Set: AC-95-MR73_0.01uM
Dose=0.01uM, Cyclizine, Drugs Acting on Histamine Receptors targeting HRH1, SULT1E1 (Novartis, 6726)
Link: https://pubchem.ncbi.nlm.nih.gov/compound/6726
